Organism: Homo sapiens
Source: Enrichr library RummaGEO DrugPerturbations 2025
Set type: genes differentially expressed after treatment with a drug or compound
Resource: https://rummageo.com/

Up-regulated or higher (1538):
AAGAB, AARSD1, ABCA5, ABCE1, ABCF1, ABCF2, ABCF2-H2BK1, ABCF3, ABHD16A, ABHD2, ABHD3, ABTB3, ACOD1, ACTL6A, ACTL8, ACTN1, ACTR10, ACY1, ADAMTS17, ADAMTS3, ADCY8, ADGRL1, ADISSP, ADO, ADORA1,
ADRM1, ADSS2, AEN, AFG3L2, AFMID, AFTPH, AGAP3, AGBL5, AGPS, AIFM1, AIMP2, AK1, AKAP1, AKAP12, AKIRIN1, AKR1C3, AKT1S1, ALDH1B1, ALDH3A2, ALDH9A1, ALG1, ALG3, AMIGO1, AMMECR1, AMOTL1,
AMOTL2, ANAPC2, ANGEL1, ANKHD1, ANKRD40, ANKS1A, ANO10, ANP32A, ANP32E, ANTKMT, ANTXR1, ANXA1, ANXA2, ANXA4, ANXA7, AP1G1, AP3B2, APBB1, APBB1IP, APBB2, APH1B, APLP2, APP, AQP3, AQR,
AREL1, ARF4, ARFGAP1, ARHGAP11A, ARHGAP23, ARHGEF11, ARHGEF2, ARHGEF25, ARHGEF39, ARHGEF5, ARK2C, ARL6IP1, ARMC8, ARPC4-TTLL3, ARPP19, ARPP21, ARV1, ASAH1, ASAP2, ASF1A, ASPHD2, ASPNAT, ASXL2, ATAD3A, ATF5,
ATG5, ATIC, ATOX1, ATP11C, ATP13A3, ATP1B3, ATP5F1A, ATP5F1C, ATP5F1E, ATP5MC1, ATP5PF, ATP6V0A1, ATRN, ATXN10, ATXN1L, AURKA, AUTS2, AVEN, AVL9, AXIN2, B3GAT1, B4GALNT3, B4GALT2, B4GALT5, B4GALT6,
BABAM2, BAG2, BBS4, BCAR1, BCAS2, BCAT2, BCCIP, BCHE, BCL11A, BCL2L11, BCLAF1, BEX2, BEX3, BIVM, BLOC1S2, BLTP3A, BMERB1, BMF, BMP4, BMS1, BNIP2, BOLA2B, BRIX1, BRMS1L, BRSK1,
BTBD1, BTBD10, BUB1B, BYSL, C14orf93, C19orf47, C1D, C3orf80, C5orf22, C6orf120, C6orf62, CA8, CABLES2, CACHD1, CACNA2D2, CALB2, CALHM6, CALM1, CALM2, CAMK1D, CAMK2N1, CAMKMT, CAMSAP2, CAPZA2, CARMIL1,
CBR1, CBX3, CBY2, CCDC142, CCDC144A, CCDC50, CCDC51, CCDC6, CCDC69, CCDC86, CCNB1, CCNB2, CCNC, CCNE1, CCNH, CCNI2, CCNJ, CCPG1, CCR5, CCT3, CCT5, CCT6A, CCT7, CCT8, CCZ1B,
CD1B, CD320, CD4, CD44, CD72, CD8B, CD93, CDC123, CDC42BPA, CDC5L, CDIP1, CDKN1C, CDR2L, CEBPA, CEBPG, CEBPZ, CEL, CENPP, CENPS-CORT, CENPVL1, CENPVL2, CENPVL3, CEP170, CEP70, CEP76,
CETN2, CFAP157, CHAC2, CHCHD1, CHCHD3, CHCHD6, CHD7, CHKA, CHLSN, CHMP2B, CHN1, CHORDC1, CHPF, CHRNA3, CHRNA5, CHUK, CHURC1, CIAO2A, CIAO3, CIAPIN1, CIRBP, CISD2, CKMT1A, CLASP2, CLIC4,
CLMN, CLPB, CLPX, CLUH, CMSS1, CMTR2, CNFN, CNKSR3, COA3, COA6, COA7, COCH, COG2, COL11A2, COL5A3, COL6A1, COL6A2, COMMD1, COMMD10, COMMD2, COMMD4, COPB1, COPS2, COPS3, COPS6,
COQ3, COQ7, COQ8A, COQ9, COX11, COX5A, COX7B, COX7C, COXFA4, CPOX, CPSF3, CPXM1, CRABP1, CRK, CRNKL1, CROCC, CRYBG1, CRYBG3, CSE1L, CSGALNACT1, CSNK1G3, CSNK2A2, CSTF2, CTCF, CTNNB1,
CTNNBL1, CTPS1, CTTN, CUL1, CUL2, CUL5, CWC22, CXCL3, CYB5A, CYB5R4, CYCS, CYP1B1, CYTH2, DAAM1, DAB2IP, DAD1, DARS2, DBN1, DBNDD2, DCAF1, DCAF13, DCLK3, DCPH1, DCTN1, DDI2,
DDRGK1, DDX1, DDX18, DDX19B, DDX20, DDX27, DDX3X, DDX47, DDX49, DDX56, DEPDC1B, DET1, DHCR24, DHX29, DHX30, DHX32, DHX33, DHX35, DHX8, DHX9, DIMT1, DKC1, DLAT, DNAAF2, DNAJA4,
DNAJB11, DNAJB12, DNAJC10, DNAJC11, DNAJC12, DNAJC15, DNAJC17, DNAJC19, DNAJC2, DNAJC30, DNAJC5, DNAJC7, DNM1, DNTTIP1, DNTTIP2, DOCK6, DPH2, DPH3, DPY19L1, DPY19L3, DPYSL5, DRC11, DRC4, DSTYK, DUSP10,
DUSP12, DUSP2, DUSP5, DUSP8, DUT, DXO, DYNC1I2, DYNC1LI1, DYNLL1, DYNLT3, EARS2, EBF4, EBNA1BP2, ECM1, ECSIT, EDC3, EEF1AKMT4, EEF1E1, EID1, EIF1AX, EIF2B4, EIF2S1, EIF2S2, EIF3J, EIF4A1,
EIF4G1, EIF4G3, EIF6, ELAC1, ELAC2, ELAPOR2, ELAVL4, ELOB, ELOVL4, EMC7, EMC8, EML4, ENDOD1, ENGASE, ENOX1, ENPP1, ENPP4, ENSA, ENTPD7, EPHB2, EPHB6, EPRS1, EPS8, ERAL1, ERAP2,
ERCC4, ERH, ERI3, ERMAP, ERRFI1, ESD, ESF1, ETF1, ETFA, ETV4, ETV5, EWSR1, EXD2, EXOC6, EXOSC1, EXOSC4, EXOSC5, FAM107B, FAM131B, FAM169A, FAM199X, FAM241B, FAM3C, FAM78B, FAM81A,
FARSB, FASTKD3, FASTKD4, FASTKD5, FBXO28, FBXO45, FCHO2, FDX1, FECH, FEM1B, FEZ2, FGFR1, FGR, FITM2, FJX1, FKBP11, FKBP3, FKBP5, FKTN, FLNA, FLNB, FMN1, FNDC10, FOCAD, FOXD1,
FOXO3B, FOXRED2, FRAT2, FSCN1, FSTL1, FTL, FUBP3, FUS, FXN, FYRD1, FYTTD1, FZD2, G6PC3, GADD45GIP1, GALC, GALNT1, GALNT12, GALNT15, GALNT18, GAR1, GARS1, GART, GAS1, GAS2, GAS7,
GATD3, GBA2, GEMIN6, GET1, GET3, GFM1, GGCT, GID8, GIPC3, GJB2, GLB1L2, GLCCI1, GLCE, GLI3, GLIPR2, GLO1, GLOD4, GLRB, GLRX3, GLYR1, GMFB, GNAI3, GNAS, GNG4, GNL1,
GNL3, GOLIM4, GOLM1, GOT2, GPATCH4, GPC1, GPD1L, GPHN, GPN1, GPR107, GPR160, GPRC5C, GPRIN1, GRIK5, GRPEL2, GRWD1, GSE1, GSPT2, GSTM4, GTF2A2, GTF2H1, GTF3C4, GTF3C6, GTPBP4, GYG1,
GZF1, H3-3B, HACD2, HAT1, HAUS1, HAUS2, HBS1L, HCCS, HDDC2, HEATR1, HEBP2, HECTD1, HENMT1, HEXIM1, HGH1, HIGD1A, HINT3, HIVEP1, HMBS, HMGA2, HMGB1, HMGN5, HMHB1, HNRNPA2B1, HNRNPM,
HOXB7, HPDL, HPRT1, HS3ST3B1, HS6ST2, HSBP1, HSD17B10, HSP90AA1, HSP90AB1, HSPA14, HSPA4, HSPA5, HSPA9, HSPBP1, HSPH1, HTATIP2, HYAL2, HYCC1, IARS1, IARS2, ICAM5, ICE1, ID1, ID2, IDE,
IDH3A, IER3IP1, IFFO2, IFI16, IFRD1, IFRD2, IFT52, IFT70B, IFT88, IGF1R, IGF2BP3, IGLL1, IL26, IL7R, ILDR2, IMPA2, IMPDH1, INAFM2, ING3, INO80, INTS14, IPO11, IPO13, IPO4, IPO5,
IREB2, IRX1, ISOC2, ITGA6, ITPKA, ITPRID2, IVD, JADE3, JAG1, JAML, JMY, JPT2, KANK2, KAT14, KAZALD1, KBTBD11, KBTBD6, KBTBD7, KBTBD8, KCNG3, KCNMA1, KCTD11, KCTD20, KDELR2, KDM5B,
KDSR, KEAP1, KGD4, KHDRBS1, KIAA1549, KIAA1671, KIF16B, KIF1C, KIF23, KIF3B, KIRREL2, KLF15, KLHDC8B, KLHL18, KLHL21, KLHL29, KLHL7, KLHL8, KNSTRN, KPNA3, KRCC1, KREMEN1, KSR1, LACC1, LANCL2,
LAP3, LAPTM4B, LARS1, LBHD1, LCLAT1, LDAH, LDHD, LDLR, LDLRAP1, LEO1, LEPROT, LIMK1, LINGO4, LMAN1, LMO4, LMOD1, LOC102724023, LONRF3, LRIG3, LRP5, LRP8, LRPPRC, LRRC59, LRRC8D, LSM14B,
LSM5, LTV1, LYAR, LYST, MAB21L1, MAGEF1, MAGOHB, MAIP1, MALSU1, MANEAL, MAP3K1, MAP3K5, MAPK6, MAPRE1, MAPRE3, MARS1, MATCAP2, MBD4, MBTD1, MCAT, MCCC2, MCFD2, MCRIP2, MCTP1, MDH1,
MECOM, MED22, MED29, MED4, MEGF6, MESD, METAP1, METAP1D, METTL16, METTL5, MEX3A, MEX3C, MFAP3, MFN2, MFSD2A, MGST3, MIB1, MICAL2, MICALL1, MICOS10, MICU2, MID2, MIMS2, MIPEP, MIS18A,
MLC1, MLLT11, MLST8, MMADHC, MMP15, MMUT, MORF4L1, MORN1, MORN2, MPDU1, MPHOSPH10, MPV17L2, MRGBP, MRPL20, MRPL21, MRPL3, MRPL30, MRPL35, MRPL39, MRPL41, MRPL46, MRPL47, MRPL50, MRPL52, MRPL55,
MRPS10, MRPS35, MRTO4, MSANTD2, MSANTD3, MSANTD4, MSH2, MT1F, MTG1, MTG2, MTHFD1L, MTHFD2, MTHFD2L, MTMR6, MTOR, MTREX, MTSS2, MTX1, MTX3, MUS81, MX2, MXI1, MXRA8, MYBBP1A, MYH10,
MYH15, MYLIP, NAA15, NAA38, NAA50, NAE1, NANP, NAPG, NAPRT, NARS1, NAT14, NBPF26, NCKAP1, NCOA5, NCOR2, NCS1, NCSTN, NDC1, NDC80, NDST1, NDUFA6, NDUFAB1, NDUFAF4, NDUFB2, NDUFB6,
NDUFS5, NDUFV2, NECTIN1, NEK3, NELFCD, NELFE, NEO1, NETO2, NEXMIF, NGRN, NIBAN1, NIFK, NIP7, NIPSNAP2, NIT2, NKRF, NKX2-2, NLE1, NLGN4X, NME1, NOC2L, NOC3L, NOL11, NOL12, NOL7,
NOL8, NOLC1, NOMO3, NOP56, NOP58, NOP9, NOTCH1, NOTCH3, NPR2, NPTN, NPTXR, NQO1, NR1D1, NR1D2, NR3C1, NRARP, NRBP1, NRBP2, NRIP1, NSD1, NSFL1C, NSRP1, NSUN2, NT5C, NT5C2,
NTHL1, NUCKS1, NUDT11, NUDT21, NUDT5, NUF2, NUFIP1, NUP133, NUP153, NUP155, NUP188, NUP93, NYNRIN, OAT, OGFOD1, OGN, OIP5, OPN3, ORC5, OSBP2, OXCT1, PAIP1, PALS2, PARL, PBDC1,
PCBP3, PCDH10, PCLAF, PCMTD2, PCSK1N, PDCD11, PDCD6IP, PDE3B, PDGFC, PDHB, PDIA3, PDIA6, PDSS1, PDXDC1, PELI1, PEMT, PEPD, PER3, PFAS, PFDN2, PFDN4, PFDN6, PFKFB2, PFN2, PGRMC1,
PHB1, PHF21B, PHF5A, PHKA1, PHKB, PHLPP1, PHTF1, PHYH, PIGN, PIGT, PIGW, PIK3C3, PIK3IP1, PIK3R3, PINX1, PITPNA, PITPNB, PITRM1, PITX1, PKP1, PLA2G2C, PLAG1, PLBD2, PLCB1, PLCL1,
PLEKHA1, PLEKHG1, PLGRKT, PLIN4, PLXNB1, PLXND1, PMAIP1, PMEPA1, PMPCB, PNMA6A, PNMA8B, PNO1, PNPT1, POFUT1, POLR1A, POLR1B, POLR1F, POLR1G, POLR2L, POLR3A, POLR3B, POLR3H, POMP, PON2, PPA1,
PPFIA3, PPIL1, PPIP5K1, PPM1E, PPM1L, PPP1CB, PPP1R10, PPP1R15B, PPP1R3C, PPP1R3D, PPP1R3F, PPP4R1, PPRC1, PRAG1, PRDM11, PRDM13, PRDX1, PRDX2, PRELID3B, PRG2, PRKCZ, PRMT3, PRMT5, PRMT7, PRNP,
PRPF19, PRPF31, PRPF6, PRSS58, PSAT1, PSENEN, PSMA1, PSMA3, PSMA4, PSMA5, PSMA6, PSMA7, PSMB1, PSMB2, PSMB5, PSMB6, PSMB7, PSMC1, PSMC2, PSMC4, PSMD1, PSMD11, PSMD2, PSMD3, PSMD4,
PSMD7, PSME3, PSME4, PSMG1, PTCRA, PTGES2, PTPN12, PTPRG, PTPRJ, PTPRM, PTRH1, PTTG1IP, PUDP, PVRIG, PWP2, PYCR1, PYCR3, PYM1, QSOX2, QTGAL, QTRT2, RAB10, RAB11A, RAB3D, RABGGTB,
RAD23B, RAG1, RAG2, RALGAPA1, RAMP2, RANBP1, RAP1GAP2, RARS1, RASGRP4, RASL10B, RAVER2, RBBP8, RBBP9, RBFA, RBFOX2, RBM3, RBM45, RBM8A, RCAN1, RCAN2, RCC1, RCL1, RDX, RELCH, RESF1,
REV3L, RFC3, RFFL, RFXANK, RGS1, RHBDD3, RIMBP3, RIMKLA, RIOK1, RIOX1, RMC1, RMND5A, RMP24, RNASE7, RNASEH1, RNF103-CHMP3, RNF216, RNFT1, RNPEP, RORB, RORC, RPF1, RPF2, RPGRIP1L, RPL26L1,
RPL7L1, RPP30, RPP40, RPRD1A, RPRD1B, RPUSD1, RPUSD3, RRAD, RRM2, RRN3, RRP12, RRP1B, RRP36, RRP7A, RRP9, RRS1, RSL24D1, RTCB, RTEL1, RTF2, RUBCNL, RUNX2, RUSC2, RUVBL1, RWDD1,
RYK, S100A11, S100A4, S100A6, SALL2, SALL3, SAMM50, SAR1A, SARM1, SBDS, SCAMP5, SCO1, SCO2, SCRN1, SDC1, SDC4, SDF2L1, SDHB, SEC11C, SEC14L3, SEC23A, SEC23B, SEH1L, SELENOI, SELENOS,
SELENOT, SEMA3G, SEPSECS, SEPTIN11, SERBP1, SERF1A, SERPINB8, SERPINB9, SETD9, SETMAR, SF3B3, SF3B6, SFRP5, SGPL1, SGSH, SGTA, SH2B2, SH2D2A, SH3BP5, SH3RF3, SH3TC1, SHC3, SHF, SHLD2, SIRT1,
SKA1, SKI, SKIC8, SLC10A3, SLC12A2, SLC12A9, SLC16A1, SLC16A6, SLC19A1, SLC19A2, SLC1A5, SLC22A17, SLC25A11, SLC25A13, SLC25A19, SLC25A21, SLC25A27, SLC25A33, SLC25A37, SLC25A4, SLC26A1, SLC26A2, SLC27A2, SLC27A4, SLC29A1,
SLC30A1, SLC30A6, SLC33A2, SLC35B1, SLC35B4, SLC35F2, SLC35G2, SLC36A1, SLC38A5, SLC39A6, SLC3A2, SLC44A1, SLC45A1, SLC49A4, SLC5A6, SLC6A20, SLC6A6, SLC7A1, SLC7A11, SLC7A3, SLC7A5, SLC9A7, SLCO3A1, SLCO4A1, SLIRP,
SLX9, SMAD3, SMAD4, SMAD5, SMARCA1, SMARCA2, SMARCC1, SMC6, SMDT1, SMIM13, SMIM15, SMPD3, SMYD5, SNAP23, SNAP29, SND1, SNRK, SNRNP40, SNRPB2, SNRPC, SNRPD2, SNRPE, SNUPN, SNX12, SNX18,
SNX4, SNX5, SNX6, SNX9, SOAT1, SORD, SP9, SPA17, SPARC, SPAST, SPATA13, SPATC1L, SPC25, SPEG, SPIRE1, SPOPL, SPOUT1, SPRED1, SPRTN, SPRY4, SPTLC1, SPTY2D1, SRD5A3, SRGN, SRP14,
SRPK1, SRPRB, SRSF3, SRSF8, SS18, SSBP1, SSBP2, SSX2IP, ST3GAL6, ST8SIA2, STAC, STAMBP, STAU1, STK32B, STK36, STOX1, STRA6, STS, STX1A, STXBP1, STXBP5, SUCLA2, SUPT16H, SUPV3L1, SURF6,
SUSD4, SYNDIG1, SYNGAP1, SYP, TAMALIN, TANC1, TASOR2, TASP1, TBC1D16, TBC1D23, TBC1D30, TBC1D8, TBL3, TBX18, TBX20, TCEAL4, TCEAL9, TCHH, TCP1, TDP2, TDRKH, TEAD1, TEDC2, TENT5C, TERT,
TES, TEX15, TEX30, TFAM, TFB2M, TFDP2, THOC7, TIAM1, TIMCC, TIMM10, TIMM17A, TIMM21, TIMM22, TIMM23, TIMM44, TIMM50, TIMP1, TIMP2, TIPIN, TLE1, TLX1, TM2D3, TM9SF2, TM9SF4, TMA16,
TMCO4, TMEM126B, TMEM131L, TMEM132A, TMEM147, TMEM14A, TMEM167B, TMEM183A, TMEM205, TMEM214, TMEM231, TMEM267, TMEM271, TMEM43, TMEM50B, TMEM54, TMEM70, TMEM86A, TMSB15B, TMX4, TNFRSF10B, TNKS2, TNPO1, TOB1, TOB2,
TOE1, TOGARAM1, TOMM40, TOMM70, TOX2, TP53BP1, TP53BP2, TP53RK, TPD52L2, TPM1, TRAK1, TRAM2, TRAP1, TRAPPC10, TRAPPC13, TRAPPC8, TRIAP1, TRIM27, TRIM44, TRIP4, TRMT10C, TRMT6, TRMT61A, TRMT61B, TRMU,
TRNP1, TRPV6, TSC22D3, TSFM, TSHZ3, TSLIG3A, TSLIG3B, TSNAXIP1, TSPAN3, TSPYL1, TSR1, TTC24, TTC28, TTC31, TTC4, TTK, TUBB6, TUBGCP5, TWNK, TWSG1, TXLNG, TXN2, TXNDC17, TXNL1, TXNRD1,
TXNRD3, U2AF1, UAP1L1, UBA3, UBE2E3, UBE2G2, UBE2Q2, UBE2Z, UBE3C, UBLCP1, UBQLN1, UBXN10, UCHL3, UCKL1, UEVLD, UHRF1, UMPS, UNC13B, UNC13D, UNC5A, UNC5C, UPF2, UPF3A, UQCRH, URB1,
URB2, USP13, USP14, USP21, USP39, USP53, UTP11, UTP18, UTP25, UTP6, VAPA, VAPB, VARS1, VAV2, VCL, VDAC2, VOPP1, VPS18, VPS26A, VPS35, VPS36, VPS8, VPS9D1, VTA1, WARS1,
WDCP, WDR3, WDR33, WDR35, WDR4, WDR43, WDR46, WDR48, WDR74, WDR77, WHR1, WNK2, XK, XPO5, XRN2, XXYLT1, YARS1, YARS2, YIPF6, YOD1, YRDC, YTHDF1, YWHAE, YWHAQ, ZBED3,
ZBTB21, ZBTB32, ZBTB35, ZBTB9, ZC3H15, ZCCHC2, ZDHHC21, ZFAND5, ZFP36L2, ZFP69, ZFPM1, ZHX2, ZIC2, ZMPSTE24, ZMYND8, ZNF106, ZNF23, ZNF232, ZNF287, ZNF30, ZNF324B, ZNF358, ZNF407, ZNF469, ZNF486,
ZNF488, ZNF512B, ZNF593, ZNF598, ZNF629, ZNF697, ZNF75A, ZNF783, ZNRF3, ZSWIM5, ZSWIM6, ZW10, ZWILCH

Down-regulated or lower (633):
DEMA1, FASN, CLEC12A, GIMAP8, AXL, RNLS, TRIM73, FYCO1, CIBAR1, IFIT2, EEPD1, VPS35L, TRAF1, ZNF175, HHIP, KLF10, HACD1, MUSK, RAB32, PCED1B, TASL, CDKN2B, RBMS2, NFILZ, SNX19,
FZD6, CAMK4, ACOX1, SORL1, ZNF215, UBAP1L, GABRB3, RASSF2, SERPINB1, PITPNC1, RORA, SYT1, NDRG1, DPF3, CYTH1, RNF213, ACSS2, ZNF766, SCEL, STAT3, FUOM, MRC2, PDK3, MSI2, DRAXIN,
PRSS21, FAM149A, TRPM2, CNN2, MAN1A1, EIF4E3, SPTBN2, GALNT3, GYPC, PIK3C2B, STX2, REC8, GPR155, APOBEC3D, APAF1, PLEKHM1, COL7A1, AK5, PYHIN1, STOM, APOBEC3G, ATXN7L1, ST6GAL1, KCNK1, DHDDS,
TRPM3, GBP4, BTN3A3, KCTD3, CFH, LRRC36, TRIM38, PCDHB3, PIK3R5, C14orf39, HPCAL1, OXR1, TMEM132D, EPN2, BNIP3L, HOMER2, GUCA1B, NAIP, JDP2, PRRG4, PPP1R3B, ENTPD4, SLC25A30, P2RX4, SLC12A6,
JAKMIP2, NOVA1, CHI3L2, ALDOC, TUSC3, LRRC37A2, CD244, NEXN, DPP4, PAWR, RDH13, NLRP12, SEC14L2, MYOM2, SYNE1, TMEM65, CLEC2D, AK4, P2RX7, LY9, PAG1, ADGRA3, ST3GAL1, CHFR, SLC5A3,
SLC23A1, EPAS1, TNRC6C, GPR174, GSC, SKAP1, SLC4A4, GPR68, CPT1A, ZNF461, FLT1, MNMIP1, NRN1, ADGRG5, IL15, SLAMF1, USP44, GCSAM, BIN1, TC2N, ADAM22, TCAF2, DAPP1, VEGFC, RECQL,
GCNT4, YEATS2, SLC45A4, CEP95, ZC3H6, ENTPD1, CD58, EFEMP2, PXK, GSDMB, ZNF665, CDH23, PRKCB, ENPEP, OR10A2, EEF1AKMT3, LPAR1, LCP2, LDHA, KNTC1, RNF157, CD8B2, FRMD4A, ABLIM1, PLIN2,
NLGN4Y, ZNF558, GPC6, RMDN1, USP32, LPAR6, GCNT1, PARP14, KLHL6, TMEM116, GNG2, TPST2, ZNF354C, NFATC1, SLAMF6, NPHP3, DPEP2, OAS2, RHOBTB1, DNAH1, STX17, PIWIL3, GUCY1B1, SEC14L1, TMEM163,
SAMSN1, FRYL, PSMA8, MLLT3, SDHAF4, PFKFB4, TESPA1, RNF138, ANKFN1, PHACTR3, CARD11, RUNX3, STAMBPL1, CHST11, LSP1, RASGRP1, DDB2, MMD, P2RX1, CD84, TRAF5, PLEKHA2, NPIPB5, MED13L, CADPS2,
SYCP2, EXOC6B, PAIP2B, POU2AF1, CASP10, SVOPL, PTK2B, IL16, POLH, SCD, ARHGEF3, MAP3K7CL, MERTK, DNAH17, PTGER4, STN1, ST3GAL5, SMIM24, PLAC8, STARD4, RALGPS1, IL9R, TESC, OPTN, F8,
PAPLN, MSL3B, STAT4, RNASET2, ACSL1, RASGRP3, AMPH, NGLY1, C1QTNF3, OSTF1, RNF19A, ITGA1, TRIM5, GRK5, ZBTB25, ZFC3H1, BTBD9, KCTD19, ARFGAP3, PECAM1, AGO2, TMEM135, USP43, ZNF655, RAB4A,
PDE7A, HACE1, INPP4B, TP53INP1, GPRIN3, PHYKPL, DDX11, SLC38A1, WSB1, BPTF, CD48, EGR1, FAM162A, MED28, RUMY3, RGPD2, TRAM1L1, TCIRG1, RAB11FIP1, TIFA, SLC27A3, GIMAP6, FGFBP2, CERCAM, EHD2,
PDLIM5, KCNAB2, ERICH1, ATXN1, HLA-B, SPDYE2B, SCN9A, JAKMIP1, USP28, CPNE2, ADAM19, RASA3, ANO5, CBX5, USP9Y, LRIG1, DNASE1, TBC1D4, AMPD3, IRF1, WT1, ALPK1, SPTA1, TSPAN7, MAP2K6,
ZNF718, KDM7A, ZNF525, ITGAL, C13orf46, CFAP96, NDN, L3MBTL1, ADAMTS1, TXNIP, USP18, FBLN5, BEND5, EXPH5, SOCS2, SLFN13, AACS, PXYLP1, APOBEC3F, FADS2, STAT2, KLF6, SWAP70, KDM2B, TNFSF8,
CRAT, ZNF737, FBXO25, SLC13A4, TOGARAM2, NEDD9, CYP4F2, ATL3, NFATC2, EFCAB5, CYP2D7, GLIPR1, TNNT3, IL12RB1, DUSP6, CD47, MAP3K12, RGS2, GIMAP2, SERINC5, GUCY2D, ATP8B3, CCR8, SCART1, PLCL2,
MCM4, MPZ, C12orf76, CDH4, CTSS, TRARG1, DENND5A, KLHL5, POLR2J3, FER, IFT172, ZCCHC14, RCBTB2, INSIG1, SIGLEC6, TNFSF10, RSAD2, IFIH1, HOXB3, SLC40A1, COTL1, NECAB3, SNTB1, BCL2, CLTCL1,
ZNF160, ZNF615, DUSP3, GCA, LMO2, SCN3A, ICOS, AMOT, IGSF9B, ERC2, STAT5A, LETMD1, SLC29A4, SUPT20HL2, PKIA, JAM3, DGKA, CYFIP2, CTHRC1, ACMSD, RGPD3, ANKRD13A, ZNF391, HVCN1, NPIPA3,
FBXW8, HACD4, CCDC146, IRAK4, RPL22L1, ADAMTS10, DPYD, ATP8A1, CTDSP2, PPFIA4, DENND10, SCML1, SEC31B, TFAP2C, PEX5L, TOX, PLPP6, MICAL3, ERG, LRRK1, SLC18A2, ASIC1, TAL1, PNMA2, LIG4,
OFD1, SLC14A1, GFPT2, RAB44, LY75-CD302, ARPC4-TTLL3, MEAK7, AFF2, LITAF, CD96, GNPDA1, ATP6V0A4, ETS2, ARHGAP21, INSR, TAFA2, RASAL2, ZNF84, ERN1, UBQLNL, LONP1, RNF130, TANK, NUGGC, F2R,
SYNJ2, FHIT, TNFSF4, FUT8, CTSH, PDPK1, RNF144A, ARID3B, SHOX, POLE, PCYT1B, ZNF789, CPNE3, ZNF57, SIRPG, PMP22, BIK, HECTD4, HID1, PCDHA6, CORO2A, GPR19, HILPDA, MANBA, SCN7A,
LAPTM5, NLRC5, GNPTAB, KDM4C, ITGA4, DOCK7, FDFT1, AFF3, IL32, CD69, RNF168, ZNF418, KLHL3, ANKRD33B, STAC3, APOBEC3C, CDC42SE2, TSPAN13, XKR5, GIMAP1, LRRN1, CLIC5, KDM3A, TCEANC2, STAT5B,
ADGRG1, ZNF395, ATG16L2, MYO18B, SIGLEC12, ANKRD44, ARID5B, MSH5, TMEM26, ZNF169, FSBP, S1PR1, EFNA3, PABPC4L, CCDC180, CISH, GAB2, RRAS2, ERVH48-1, SLC2A3, PREX1, GNE, GDF11, F2RL1, GRK3,
ZNF677, GOLGA3, MLXIP, ARRB1, GAB3, OBSCN, GPRASP1, VAMP1, ATP10D, PGK1, EEIG2, P4HA1, ATF7IP2, APOL6, STAG3, POC1B, RIPOR2, POLG2, SPRY1, RETREG1, BNIP3, RAB33A, SMIM44, TMBIM1, TSPYL5,
CD68, ANGPT1, VAV3, PFKFB3, EPB41L2, CD28, CR2, TBC1D9, KCTD1, MYT1L, PRSS53, TMEM200A, NBPF4, HIVEP2, PLEKHB1, ITGA5, YPEL3, NDST3, SHISA2, ACACB, GBP1, GABRA5, ABCD2, NCKAP1L, TTLL3,
RCAN3, CES3, SRY, MYL4, CDON, TBC1D1, IL22RA1, CREB3L2, LONRF2, ERV3-1, SYNE3, KIAA0040, ZNF827, RNF150, KCNA3, PRUNE2, BHLHE40, ANKZF1, SPIDR, NPIPB11, ANGPTL6, STARD5, ARL17B, DNHD1, RSKR,
ZNF555, CD99, TTC39B, OAS3, BIN2, FAR2, IFIT1, RALB

Gene set: GSE182680,GSE182683 0 V 1 DEXAMETHASONE HUMAN
Study: GSE182680, GSE182683
